Organism: Mus musculus
Source: LncRNA2Target, expression changes after lncRNA knockdown or overexpression

Genes that go up (51):
1700016F12Rik 1700092E16Rik 4930525G20Rik A730008H23Rik Apbb1ip Atp8a2 Bnip5 C130051F05Rik Calcr Cdk5r1 Cep76 Ctnnd2 Cyp2f2 Eya2 F11 Fam184b Fgf6 Flrt2 Gm2824 Gm5134 Gpr152 Heyl Hhatl Hoxa3 Hspa1b
Irag1 Klra16 Lce1i Macroh2a2 Maml2 Mas1 Met Mr1 Mug2 Myo5b Nkx2-4 Ocstamp Or1e33 Or7g16 Pitx3 Pxdn Rapgef1 Sall2 Sema4b Slc16a8 Sntb1 Spon1 Stfa2l1 Tlx1 Usp32
Zc3h12c

Genes that go down (16):
2300009A05Rik Acbd3 Atp6v1d Cspg4 Dnajc21 Ehd2 Fbxw5 Gemin7 Helb Ncoa1 Ndufa3 Ndufc2 Phlda2 Plbd2 Spryd3 Zc3h8

Experiment: linc1471 experiment 120
